Compound: (+)-isoprenaline
Species: Homo sapiens
Database: DSigDB
Evidence: expression signature from Connectivity Map microarrays

Down in HL60 cells (14):
- PSAT1 (phosphoserine aminotransferase 1)
- COG5 (component of oligomeric golgi complex 5)
- TERT (telomerase reverse transcriptase)
- SLC7A11 (solute carrier family 7 member 11)
- SLC29A1 (solute carrier family 29 member 1 (Augustine blood group))
- TIMM44 (translocase of inner mitochondrial membrane 44)
- HGF (hepatocyte growth factor)
- CTH (cystathionine gamma-lyase)
- SLC39A14 (solute carrier family 39 member 14)
- CBS (cystathionine beta-synthase)
- PCOLCE2 (procollagen C-endopeptidase enhancer 2)
- LY75 (lymphocyte antigen 75)
- BOP1 (BOP1 ribosomal biogenesis factor)
- CHAC1 (ChaC glutathione specific gamma-glutamylcyclotransferase 1)

Up in HL60 cells (25):
- APP (amyloid beta precursor protein)
- ARL4C (ARF like GTPase 4C)
- AXL (AXL receptor tyrosine kinase)
- CCL20 (C-C motif chemokine ligand 20)
- CD38 (CD38 molecule)
- CD86 (CD86 molecule)
- CHN2 (chimerin 2)
- CTSB (cathepsin B)
- DOCK4 (dedicator of cytokinesis 4)
- ENTPD1 (ectonucleoside triphosphate diphosphohydrolase 1)
- FAM13A (family with sequence similarity 13 member A)
- FTH1 (ferritin heavy chain 1)
- FTH1P5 (ferritin heavy chain 1 pseudogene 5)
- GPR183 (G protein-coupled receptor 183)
- HLA-DRA (major histocompatibility complex, class II, DR alpha)
- KYNU (kynureninase)
- MAFB (MAF bZIP transcription factor B)
- PLSCR1 (phospholipid scramblase 1)
- SAT1 (spermidine/spermine N1-acetyltransferase 1)
- SDC2 (syndecan 2)
- SEL1L3 (SEL1L family member 3)
- SIPA1L1 (signal induced proliferation associated 1 like 1)
- THBS1 (thrombospondin 1)
- TIMP1 (TIMP metallopeptidase inhibitor 1)
- TREM1 (triggering receptor expressed on myeloid cells 1)

Down in PC3 cells (9):
CCN1 CCN2 G0S2 NPY1R P2RY2 PRR16 PTX3 SERPINE1 SNAI2

Up in PC3 cells (34):
AKAP12, AQP3, ATF3, BCL2A1, CD55, CEMIP, CREM, CTH, CXCL2, CXCL3, DUSP1, EPAS1, ETV1, GK, GPRC5A, HBEGF, IL11, IL33R, ISG20, LYPD3, MAP7, MUC5AC, NR4A2, PITPNC1, PLA2G4A,
PMP22, PPP1R10, PTGES, PTHLH, SLC7A5, SMOX, STC1, TFPI2, TGFB2
